# CPC012 A375 6H-BRD-A63583287-10.0

Organism: Homo sapiens
Source: Enrichr library LINCS L1000 Chem Pert
Set type: genes differentially expressed after treatment with a drug or compound
Resource: https://clue.io/

Up-regulated or higher (40):
- AGFG2 (ArfGAP with FG repeats 2)
- APOE (apolipoprotein E)
- ARG2 (arginase 2)
- ARHGAP26 (Rho GTPase activating protein 26)
- AURKB (aurora kinase B)
- BSPRY (B-box and SPRY domain containing)
- C5 (complement C5)
- CFH (complement factor H)
- CNOT3 (CCR4-NOT transcription complex subunit 3)
- CNOT8 (CCR4-NOT transcription complex subunit 8)
- ELAC2 (elaC ribonuclease Z 2)
- ERG (ETS transcription factor ERG)
- FOXC2 (forkhead box C2)
- HNF4G (hepatocyte nuclear factor 4 gamma)
- HOMER2 (homer scaffold protein 2)
- HSP90B1 (heat shock protein 90 beta family member 1)
- IFI44L (interferon induced protein 44 like)
- IGFBP1 (insulin like growth factor binding protein 1)
- IGHM (immunoglobulin heavy constant mu)
- IL27RA (interleukin 27 receptor subunit alpha)
- INVS (inversin)
- KCNF1 (potassium voltage-gated channel modifier subfamily F member 1)
- LAP3 (leucine aminopeptidase 3)
- LLPH (LLP homolog, long-term synaptic facilitation factor)
- MLN (motilin)
- NPHS1 (NPHS1 adhesion molecule, nephrin)
- NPHS2 (NPHS2 stomatin family member, podocin)
- NREP (neuronal regeneration related protein)
- OR10H2 (olfactory receptor family 10 subfamily H member 2)
- PKP3 (plakophilin 3)
- PTK2B (protein tyrosine kinase 2 beta)
- RNF34 (ring finger protein 34)
- RSU1 (Ras suppressor protein 1)
- SMC1A (structural maintenance of chromosomes 1A)
- SYNGR3 (synaptogyrin 3)
- UBE2C (ubiquitin conjugating enzyme E2 C)
- UBQLN2 (ubiquilin 2)
- UTP25 (UTP25 small subunit processome component)
- XK (X-linked Kx blood group antigen, Kell and VPS13A binding protein)
- ZNF586 (zinc finger protein 586)

Down-regulated or lower (66):
- ADRA2B (adrenoceptor alpha 2B)
- ADRB3 (adrenoceptor beta 3)
- AKT1 (AKT serine/threonine kinase 1)
- ALDH7A1 (aldehyde dehydrogenase 7 family member A1)
- ALX3 (ALX homeobox 3)
- AMDHD2 (amidohydrolase domain containing 2)
- ARHGAP25 (Rho GTPase activating protein 25)
- ASB1 (ankyrin repeat and SOCS box containing 1)
- ASF1B (anti-silencing function 1B histone chaperone)
- ASIC2 (acid sensing ion channel subunit 2)
- ATP2B1 (ATPase plasma membrane Ca2+ transporting 1)
- ATP2C1 (ATPase secretory pathway Ca2+ transporting 1)
- ATP6V1C1 (ATPase H+ transporting V1 subunit C1)
- BAHCC1 (BAH domain and coiled-coil containing 1)
- CA14 (carbonic anhydrase 14)
- CARMIL1 (capping protein regulator and myosin 1 linker 1)
- CCDC30 (coiled-coil domain containing 30)
- CCDC33 (coiled-coil domain containing 33)
- CCL18 (C-C motif chemokine ligand 18)
- CCL5 (C-C motif chemokine ligand 5)
- CD209 (CD209 molecule)
- CD33 (CD33 molecule)
- CD47 (CD47 molecule)
- CDC14B (cell division cycle 14B)
- CDK10 (cyclin dependent kinase 10)
- CDKN2D (cyclin dependent kinase inhibitor 2D)
- CEP57 (centrosomal protein 57)
- CHIC2 (cysteine rich hydrophobic domain 2)
- CHRNG (cholinergic receptor nicotinic gamma subunit)
- COL8A1 (collagen type VIII alpha 1 chain)
- CPSF7 (cleavage and polyadenylation specific factor 7)
- CTNNAL1 (catenin alpha like 1)
- CTTN (cortactin)
- CYLD (CYLD lysine 63 deubiquitinase)
- DAXX (death domain associated protein)
- DCAF8 (DDB1 and CUL4 associated factor 8)
- DDR2 (discoidin domain receptor tyrosine kinase 2)
- DHRS2 (dehydrogenase/reductase 2)
- DSCR4 (Down syndrome critical region 4)
- EBLN2 (endogenous Bornavirus like nucleoprotein 2)
- EBP (EBP cholestenol delta-isomerase)
- ECEL1 (endothelin converting enzyme like 1)
- EGFR (epidermal growth factor receptor)
- EHMT1 (euchromatic histone lysine methyltransferase 1)
- FDFT1 (farnesyl-diphosphate farnesyltransferase 1)
- FXYD6 (FXYD domain containing ion transport regulator 6)
- GABRR2 (gamma-aminobutyric acid type A receptor subunit rho2)
- GINS3 (GINS complex subunit 3)
- HLA-DMA (major histocompatibility complex, class II, DM alpha)
- HS3ST1 (heparan sulfate-glucosamine 3-sulfotransferase 1)
- LINC01565 (long independently transcribed non-coding RNA 1565)
- LSR (lipolysis stimulated lipoprotein receptor)
- NRAS (NRAS proto-oncogene, GTPase)
- PCM1 (pericentriolar material 1)
- PGRMC1 (progesterone receptor membrane component 1)
- PLK1 (polo like kinase 1)
- POP4 (POP4 ribonuclease P/MRP subunit)
- PTPN1 (protein tyrosine phosphatase non-receptor type 1)
- PVRIG (PVR related immunoglobulin domain containing)
- RAC2 (Rac family small GTPase 2)
- RPN1 (ribophorin I)
- RUVBL1 (RuvB like AAA ATPase 1)
- SEC61A2 (SEC61 translocon subunit alpha 2)
- SESN1 (sestrin 1)
- SNTB2 (syntrophin beta 2)
- TCEA2 (transcription elongation factor A2)
